BRD-K37764012_PF-3758309_PC3_24_h_1.11_um
Homo sapiens, Harmonizome dataset LINCS L1000 CMAP Signatures of Differentially Expressed Genes for Small Molecules

Set type: small molecule perturbation
Association: gene-small molecule associations by differential expression of gene following small molecule perturbation
Measurement: gene expression by L1000 assay

Increased expression (126):
1060P11.3, ABCB6, ABCG2, ADGRG6, AGR2, AKR1B10, ANKRD10, AOPEP, APOLD1, ARFIP2, ATP6V1D, BASP1, BEX1, BNIP3, BSG, BST2, CALM1, CAP2, CCDC92, CCL20, CDKN1A, CFB, COL4A1, COL4A2, CTSA,
DNAJC6, DUSP3, DUSP5, EMC3, ENO2, ERO1A, ETNK1, EYA1, FAM30A, FHL1, FLNA, FNBP1, GFUS, GOLM1, GPC3, GPC4, GPRC5A, GSTM3, H1-2, H2AC6, H2BC12, H2BC5, HACD1, HCCS, HOXA10,
HSPA1A, HTATIP2, ICAM3, IDS, IFI27, ISG15, ITGA3, ITGA7, KBTBD11, KDM2A, KRT18, KRT8, LDOC1, LIMCH1, LMOD1, LRRFIP1, MAFF, MEIS1, MT1E, MT1G, MT1H, MXI1, MXRA5, NDRG1, NR2C1,
NXN, OPTN, OSMR, P4HTM, PEG10, PHF20, PI3, PIEZO1, PIK3C2B, PNMA1, PON2, PPP1R3C, RAB9A, RAMP1, RETREG2, RHOB, RHOF, RIOK3, RNF11, SAT1, SEL1L3, SELL, SEPTIN6, SERPINB1, SFTPA2,
SLC1A1, SLC2A1, SLC2A3, SLC75A1, SPAG4, SPATA20, SPINK1, SPINK2, SPINT2, STK39, TENT5A, TGM2, TIAM1, TIPARP, TM4SF1, TNFRSF10B, TNS1, TOB1, TPD52, TPM2, TPP1, UBE3B, WDR45, WDTC1, XPO7,
YPEL5

Decreased expression (156):
HNRNPDL, AZGP1, THBD, CD14, NAV3, MCM5, ETV1, CTSH, NUCKS1, PCNA, CENPF, HNRNPH3, MCM6, RHOBTB3, ITM2A, COL3A1, MCM3, STEAP3, PEA15, BCHE, CLEC2B, TOP2A, PSAT1, H2AZ2, RGS2,
RAD21, H2AX, PARP2, DPYD, LMNB1, CREB1, JCHAIN, BIRC5, POLE2, DLK1, AURKB, NUSAP1, RCC1, IL1B, PIK3R1, RRM2, TMPO, BUB1, LRRC17, CLC, DLGAP5, FST, PLK1, LMO4, GINS1,
CXCL14, CCL4, SNRPB, LRIG1, IGHM, KRT23, SPARC, SFRP1, HMGB1, PLAUR, SORL1, FKBP5, CIRBP, SMC4, HNRNPA0, BCLAF1, TRMT5, MCM4, PTN, MAPKAPK3, SERPINE1, SPC25, TMSB15A, CFH, STMN1,
FAM3C, APMAP, LTF, PHGDH, EFEMP1, FAP, TGFBI, SERPINA1, HNMT, SLC5A6, RPS4Y1, NCAPG2, MME, IGFBP3, TPSAB1, H4C3, CDK1, FCER1A, FBXO5, CENPA, TCN1, BLMH, MAD2L1, TCL1A, VCAN,
COPS7A, LSM6, VTCN1, CKS1B, ANP32E, YKT6, RBBP8, TTK, TUBB, KIF15, ELF5, CDC20, POSTN, RANBP1, KIF20A, CISH, SUV39H1, TF, MCM7, NDC80, TNFAIP6, CCNA2, PPIE, ASPM, MSH6,
ENPP2, USP13, CDC25B, CST7, GLUL, GTSE1, PTPRZ1, GINS2, HMGN2, SYNCRIP, CDK4, MYCL, GTPBP8, CENPU, NTS, VOPP1, GPNMB, SRSF7, SRSF3, DPYSL2, CD36, SCGB2A1, AUTS2, CEP55, SCGB1D2,
KIF14, CHI3L1, HMGB2, PUF60, SIVA1, MLLT11
